Screen: Cell-essential genes in KLE
Species: Homo sapiens
Database: BioGRID ORCS
Description: To identify gene hits at an FDR < 0.05, ORCS estimated FDRs for the CERES Avana dataset using customized gold-standard positive and negative sets of genes. The custom positive set included genes essential in at least 90% of cell lines in both the CERES Avana dataset (PMID:29083409) and the 10 lines included in Bertomeu et al. (PMID:29038160). The custom negative set included genes essential in zero cell lines from one of the two datasets and in <=10% of the other dataset.
Cells: KLE (Endometrial Cancer Cell Line)
Setup: Timecourse, 21 Days
Phenotype: cell proliferation
Library: Avana (CRISPRn, knockout, Cas9)
Format: Pool, negative selection
Genes scored: 17670
Analysis: CERES
Hit criterion: Score.2 (FDR) < 0.05
Study: Meyers RM (2017), PMID 29083409

Hits (1527):
RAN POLR2L MED30 WEE1 RPL12 RPS20 FAU SPC24 RPL37 PSMB6 CDC16 EEF2 POLR2J PLK1 PSMB3 RRM2 PCNA TBC1D3C CHAF1B RPL23 RNPC3 SS18L2 RPL9 BUB3 ORC6
SNRPA1 PSMD7 RPL10A CDC45 TXNL4A ZNHIT2 INTS3 PRKRA VPS25 RUVBL1 POLR2I CDC123 SF3A1 COPS6 RACK1 HNRNPK GTF3A CDK7 RPS13 SRSF2 SNRNP200 RBM25 ATP6V0C NIP7 KPNB1
PSMA3 XRCC6 SRSF7 CHMP6 NCBP2 RPAIN PRPF8 SARS1 HAUS1 MED11 GINS2 PSMA1 DBR1 SAP30BP UBL5 SNRPB KIF11 CDC20 SNAPC1 LUC7L3 POLR1C RFC3 CDCA8 CIAO3 RPS11
PRELID1 ANKLE2 RPL4 CDT1 CDC27 RRM1 SFPQ SBDS PSMD3 CDC23 EXOSC8 WDR82 RPL11 COPB1 DNAJC17 PSMB4 RPL8 DONSON SUPT6H CLTC DDB1 SNRPE SLC7A6OS ZMAT2 PRPF38A
CTCF ZPR1 POLE2 RPS19 AARS1 LSM2 SNAPC2 FARSB RPL35 CENPW PRPF19 PRPF38B GEMIN5 GSPT1 BRF2 CDC5L SAP18 RPS6 MYC NCAPG POLR3K CHEK1 TRMT112 CPSF4 SNAPC3
RPA2 HNRNPH1 PSMA6 SLC39A7 ETF1 BIRC5 RPS9 DHX8 EXOSC6 NEDD1 RBM8A HINFP PSMA7 CDK1 ELP5 SNRPD1 TUBB RPL18 SF3B5 ANAPC4 UTP4 EMC3 ANAPC11 PAFAH1B1 SMN2
RPL24 CHMP2A PPP1R2 COPA CIAO2B POLR2A PMPCB PPP1R15B EIF3A ZBTB11 PHF5A SF3B4 PPP2R1A POLR2C MMS22L CCT3 COPG1 TIMELESS ESPL1 RPL27 DHX37 SNRPD2 ALG2 RPLP2 SF3A2
NELFB TRAPPC1 SART1 ST20-MTHFS GPN3 WDR43 SRSF3 RPS28 WDR74 EIF2S1 POLR2D DYNLRB1 SYS1 CHERP HSPE1 NUDT21 XAB2 PTPN23 NFS1 PSMD14 SNAPC5 ZNF830 CPSF1 SMC2 RBM39
TOP2A BUD31 UBE2M TBC1D3H RAD21 U2AF2 PCF11 GUK1 CACTIN RPL31 PUF60 HSPA5 TRAPPC4 CDC6 RUVBL2 VARS1 SF1 CDCA5 DDX56 POP5 RSL24D1 POLR3H LONP1 HNRNPC POLR3A
ARGLU1 RAD9A PSMD6 DAD1 RPL7A ATP6V0B RBM22 RPS29 TAF6 CCT4 RPS3 INTS11 RPL32 NDC80 SRSF11 POLD3 THOC1 ATP6V1F SRBD1 RNGTT NUS1 ARIH1 RPL5 WBP11 SF3B3
COG3 FBL UBE2S RPL36 DPH3 CTU2 SNRNP25 KTI12 CDK2 TUT1 ATP6V1A ARL2 SMU1 TMED7 PSMC5 TIMM10 RPS15A DDX41 SF3B1 PSMA2 DNAJC9 SNRPF PRPF31 MED6 TACC3
PFDN2 CLNS1A MAK16 MTBP TBCC DYNC1H1 H3C15 THOC7 PSMC3 PSMD4 VCP PSMB5 SOD2 KIF18A NUP93 SEC61A1 TXN PSMA5 LTO1 CRCP RPL13 TCP1 RPL7 HSPA9 RPLP0
AIRIM SDE2 TSR1 RPS16 RPS27A GTF2B RACGAP1 YARS1 CKAP5 GINS1 WDR5 LRR1 KARS1 ATP1A1 ATP6V1B2 RRN3 POLR2B PAXBP1 DPAGT1 MCM7 NSF EEF1G PPP1R8 ATP2A2 KANSL3
FMC1-LUC7L2 QARS1 TOMM40 HAUS5 CENPK SMC4 YJU2 RPP21 RPL14 PMF1 TANGO6 RPAP1 SNRNP27 GPS1 ANAPC2 SBNO1 TAF5 DDX49 TRNT1 GPN1 POLE LSM7 PSMD12 RFC2 PPWD1
POLR2G ALDOA EIF3G CFAP298 UFD1 EIF5 YARS2 SNW1 TUBGCP2 CCNA2 HNRNPU PMPCA INTS4 EIF3H TARS1 EXOSC3 SSRP1 MED8 TAF7 SNU13 CNOT3 RPL19 AURKB PRIM1 ECD
PHB1 PSMC2 POLR2E TONSL RPN1 EIF3E EEF1A1 CCT2 YPEL5 CRNKL1 INTS5 SMG1 NOC3L PKMYT1 SUPT5H PI4KA GINS3 CUL1 HAMP EIF3B MED4 NUF2 ACTL6A RPS18 EMC4
TOMM22 RPS17 DTYMK ELOB RPL17 DHX15 ISCU MASTL RPL27A PDRG1 DCTN6 PSMD11 NACA YKT6 TNPO3 SSU72 SNRNP70 KIF23 KANSL2 EFTUD2 PPP1R12A NUTF2 CIAO1 DTL CDC7
RPS8 INTS9 DUT SF3B2 YRDC FCF1 UBTF MRPL57 SLU7 RPA1 EMC7 SYMPK PRPF6 GRB2 KIN TUBGCP3 USP5 NOP16 MRPS23 DDX47 EIF3CL CCDC86 GLE1 RPL18A PSMG4
MTREX CHAF1A NXF1 INTS7 KAT8 SMARCB1 PABPN1 TRIAP1 XRN2 RPS25 PSMG3 MED9 PCBP2 SOD1 UTP15 DDX55 ELP6 SMC3 PSMC6 ALG11 TPT1 FAM86B1 TRRAP MRPL21 XPO1
URI1 FERMT2 CARS1 BUD23 HSPD1 DYNC1I2 CHMP5 CHCHD1 NPAT EIF4A3 MCM4 LSM8 IK BMS1 SKP2 GTF2F2 SMG6 MDN1 HYOU1 TBCB FXN TAMM41 UFM1 NCBP1 PDCD11
FOXD4 TINF2 THOC3 SRP14 PAM16 EXOSC4 SEC13 IARS1 URB1 PRPF4 PSMB2 RPS3A ELP1 TICRR EIF3M RMP64 PDAP1 RPL3 NOL10 COPS5 MIS18A ELP3 SNRPD3 MFAP1 GPN2
MRPL4 UBE2N PRPF3 ACTR2 IMP3 SPOUT1 WDR75 DMAP1 ATP6V1G1 GRPEL1 MRPL33 SAE1 TOPBP1 SMG5 ERH PLA2G10 VIRMA SUPV3L1 RGPD6 PSMA4 MARS1 PGS1 BRIX1 HAUS6 TRAPPC8
PHB2 RPL23A ERCC2 THAP1 RPA3 MED17 POLR1F NPLOC4 SETD1A MAT2A NOP56 PPIL4 SYF2 NRDE2 BORA MYRF EP400 AFG2B UTP3 GTF2E2 RPP30 POLR2H RIOK2 U2SURP MARS2
CSNK2B BUB1B RBBP6 MED1 DHPS BOP1 PFDN6 HNRNPM TGS1 TAF8 ANAPC1 MED26 RRS1 POLR3B BRF1 PSMD13 POLA2 COX7C HARS1 ACTR8 GTF2A2 RPL15 DIS3 NAPA PPP4C
GTF2E1 MED28 HIRA NUP88 SEC16A PCID2 RABGGTB CENATAC NEDD8 NUP85 URM1 RPL26 HDAC3 TAF1C PRRC2A NIFK WDR1 EIF2B4 RPS15 POLR2K WDR7 RPL37A VPS51 NARS1 SRSF1
USP8 NUP205 RRP12 UPF2 RAE1 MRPS34 PELO CMTR1 RPL38 TUBGCP4 COPB2 CLP1 ZNF207 PELP1 KCMF1 UPF1 POLR1A DDX27 USPL1 PRC1 STX5 INCENP TTC1 CPSF2 ELL
MZT1 EXOSC2 VPS41 PDCD5 SRP19 SGO1 HEATR1 PSMD8 NSMCE3 NOL6 RPS14 EIF1AD TMED2 NELFA SCFD1 SNRNP35 SNRPC DDX42 COPE CDC42 CDAN1 MRPL27 ECT2 PTPA MOCS3
NAPG PAK1IP1 RPS2 BCL2L1 MCM5 VHL TMEM258 ARCN1 CSE1L WT1 EIF4A1 FIP1L1 DHX33 KRT8 ESF1 HGS LSM3 TPR TSPYL5 RNF4 IPO7 RABGGTA RANGAP1 RNMT VPS13D
SRFBP1 EEF2KMT RBBP5 GTPBP4 LETM1 SPC25 USP36 AHCTF1 ROMO1 NPIPA1 MED29 MTOR TUBGCP5 TTC27 CLSPN NOP2 EXOSC5 GOSR2 FBXO5 RRP7A CIAPIN1 POLR1H EIF3F YY1 GBF1
NAA15 SNIP1 DHDDS EIF6 RPS24 RSL1D1 OSGEP RPS12 DCTN5 EIF5A GINS4 U2AF1 SEM1 RPLP1 ERAL1 SLC25A28 DDX10 INTS1 NUBP1 CDK9 ZBTB35 SF3A3 ANAPC15 ANAPC5 BYSL
NMT1 COPS3 PYROXD1 PWP2 TERF2 BRD2 CNIH4 MRPL10 ZMAT5 ISCA2 VPS28 ATP5F1B MLST8 MAD2L2 H2BC13 TUBG1 TUBGCP6 RBM28 SPCS2 GGTLC2 PDS5A POLD1 MRPS11 NAE1 MCM2
KATNB1 NUBP2 SACM1L DDX54 RPS7 EIF4G2 IGFLR1 NVL RANBP2 PSMD1 ELAC2 KDM2A NOP10 DARS1 DDX23 LYRM4 MEPCE EBNA1BP2 NCAPD3 TFRC RRP15 UTP20 SART3 WDR88 LENG8
SDHAF1 RBM17 STRAP NUP43 BCAS2 PCBP1 GFER AKIRIN2 BCLAF1 H2BC4 ACTR6 TTI2 WDR18 COX17 MEN1 RBM14 WDR77 RAD17 PHAX H2AZ1 BANF1 PUM1 PPAN DDX24 ATR
MRPS24 SRP54 UBR5 CAPZB EPOP H2BC11 MRPL18 COPZ1 RPS27 MRGBP HARS2 RTF1 ICE1 NUDT4 BDP1 NAA50 ANAPC13 FAM32A NOTCH2NLA RPS19BP1 NOB1 TIMM13 AQR HAUS3 EPRS1
CHD4 GARS1 UBR4 EIF2B2 UBAP1 MRPL38 NUP62 OR4F4 AURKA CCNE1 XYLT2 CENPT NMD3 DNM1L CFDP1 TRAPPC3 RBMXL1 RIOK1 TSEN54 SENP6 USF2 CHCHD4 PRDM10 MED18 COPS4
DDOST ATP6V1E1 POLR1B SPCS3 POLR3E EIF2B5 POLR2F ZNG1B PRMT1 PPP1R10 FARSA TIMM23 PTBP1 C1QBP MED22 THOC5 PNPT1 POLD2 POLR3F SHQ1 MRPS31 CDC37 RPAP2 GTF2A1 NOP58
MRPL53 ATP5F1D ALG14 TRAIP ATP5MF SRPRA CDK12 SEC61G TRAPPC11 ACO2 EXOSC7 NRF1 CWF19L2 RCC1 EID2 RBAK-RBAKDN ARGFX BUD13 ISY1 NDUFAF8 GSTT2B MRPL43 UNC50 MIS18BP1 POLR3D
LSG1 TFIP11 MMS19 ST20 TSG101 EWSR1 GEMIN4 CWC22 PTCD3 CCDC174 PRX MTPAP SRP72 NUP133 FEN1 LSM4 SUPT16H TOP3A YAE1 DCTN3 METTL16 PPP6C PSMB1 TBCD LAMTOR4
SRCAP RPS23 KRR1 ATP5ME CCNB1 GAR1 DNM2 RPAP3 PPIL2 ILF2 GPX8 COPS2 TERF1 PDCD2 SMARCE1 CENPN OSTC SRRM1 GTF2H4 EIF2B3 DNAJA3 GNB1L CPSF6 EFL1 SNF8
NCAPD2 CHMP4B CHORDC1 MST1 INTS6 DDX51 CDC40 IMP4 C19orf53 RPF1 MAGOH CTR9 OPA1 UBA2 EXOSC1 INS MRPS22 LRPPRC MRPS7 WARS1 MCM3AP MRPL19 KAT5 COQ4 EIF3I
WDR55 CSTF3 VMP1 CSTF1 PSMD2 NOL9 HAUS4 NOP14 RTF2 WDR3 KRI1 DR1 H2AC4 CTNNBL1 ABCF1 TARS2 AATF SFSWAP CPSF3 CDC73 LGALS14 RPS21 PES1 H3C13 H2AC20
NSA2 DDX11 TARDBP UTP23 NFYC SEC61B CCDC59 SMC5 ZNHIT3 TIPIN CCAR1 WDR12 GLRX3 UBA3 SNRPB2 KANSL1 MSRB1 GAPDH MRPS21 GRWD1 SNAPC4 DENR NDE1 SDHD ANLN
ZNG1C BRCA2 NOC4L ZC3H13 FAM25G RPP40 PREB NLE1 SLC35B1 MRPS9 COPS8 TAF2 NOLC1 NOL8 NDUFAF3 RHOQ GPX4 ZFC3H1 EXOC4 REV3L TIMM44 PRMT5 TIMM22 ARL4D CDK11A
IPO13 ZFP69B MRPL49 TEKT2 PRPF40A EEF1B2 EIF3D ABCG1 IPO9 YEATS4 SMAD6 RPS5 LCE1C SASS6 MED7 ATP6V1H EXOSC10 COG6 WDR87 TSEN2 MRPS16 CCNH RNPS1 FGF10 NDUFA6
ESS2 NHP2 STX18 MRPS5 ZC3H8 AFG3L2 RFC5 UBC EID2B NHLRC2 EXOSC9 NOL7 CCND1 RNF40 INTS12 SON CLASRP ZNF574 CATSPERG RFT1 GTF3C1 NFRKB TBL3 ZNG1E ATP5F1C
EPN3 NR2C2AP RPP14 SUGP1 OTOP1 H1-4 LTV1 ELOVL1 ILF3 MRPS12 PAX8 ATP5F1E TSLIG3C ASF1A RBM15 RBM4 BCAR1 NUP98 THAP12 GNL2 UTP18 BANP NUDC KLC2 RARS2
EMC1 ARMC5 INO80B NUP214 KMT2A SNRPG SMNDC1 ZNF780B CINP IFITM3 MOK EIF4E CENPE SNAP23 RAB4A SRSF10 HMGN2 RAD51D ACTR1A RPSA RPUSD4 AGAP6 HSD17B12 DDX5 NDUFB8
NDUFS5 ARPC4 RBM48 STRIP1 LSM6 SYVN1 PRELID3B USP37 WDR26 TPX2 XPO5 SP2 H2BC18 MNAT1 ZNF559 VMA22 CCT6A TRAPPC5 BOLA2 PPP1CA NDOR1 TBCA MRPL9 RMND5A CCT5
COG4 NOL12 TSC22D2 TFAM JAZF1 UBE2I ZNF254 RPN2 CYC1 COA7 SETD2 HLA-C ARMC7 HUS1 DSN1 WDHD1 DFFB NBPF11 NDUFB6 UBE2D3 TIMM50 MED10 TMEM127 NKAPD1 ORC1
WDR46 SRRM2 RPL6 ZNF217 NPB AQP7 KRTAP5-7 DCLRE1B TIPRL RBBP8 TLN1 POP1 MED31 ALYREF ANKRD36 CEP131 SURF6 SLC25A3 GET3 ALG1 H2BC6 MRPL16 SRPRB FBXO42 WDR54
STON1-GTF2A1L RAC3 NUP155 MANF VPS35 GNL3 EMC6 CEP43 PLRG1 MRPL41 RBM19 TADA2A HNRNPUL2 MRPS14 TSEN34 TAF10 DPH6 SCAP TIMM29 TTF2 UFL1 UQCRQ TRA2B POFUT4 PAF1
STRN FAM229A UBE2H NDUFB4 CFAP20 CAPNS1 PIK3R4 RELA EPC2 RPL41 SIN3A KLHL11 KMT2D ACTR10 MPHOSPH10 COX5B ZFP36L2 UXS1 CENPA SRRT IRS2 MCM3 POTEG LYRM2 ZNF793
NAT10 WAC HECTD1 MRPL39 DNAJB6 CEP192 MEAF6 UBA5 NFYB PYM1 TRIM49C CRIPTO NCAPG2 UBE2L3 MRPL12 TTK E4F1 RPTOR MICOS10 MYBBP1A ZC3H18 COG1 PPP1CB KNL1 PPP4R3A
ING3 ATL2 SEH1L COX5A MSTO1 SNRNP48 NPEPPS MAD2L1 EFHC1 IPO11 SEC63 RICTOR GLRX5 CSNK1A1 NOCT H2AC12 NUP107 KRABD5 MRPL35 SUGT1 AAMP NUP160 PFDN1 DDX21 BRD4
NFKBIE TEX10 RPL7L1 HSPE1-MOB4 MBTPS1 HOXC10 UQCC2 CDC26 NUMA1 MRPS18B CASC3 DHX36 RPL34 ACD RTCB TM9SF2 ZNF492 IQCC BHLHE41 ATP5MG LRRC37A3 FTSJ3 INTS15 RINT1 NEMF
HSPA14 DDX46 DHX16 PPP2CA BRI3 RASL10A BRK1 LIN54 ATF4 ABCE1 OR1E2 C19orf47 UBQLN4 GGPS1 PDCL PTPMT1 SDF2L1 RNF168 PPIA DMKN CUL2 VPS37A MRPL32 POLR3C NOL11
INO80 CENPH MRPL45 GOLGA8K COG8 TMEM167A UQCRH MRPL34 H3-3A COQ2 KRT17 TUBB8 EIF2B1 AP2S1 DNTTIP2 NCKAP1 ELP2 OR4K1 INTS2 SDHAF2 GJA3 COG2 POU5F1B PKM TRMT61B
TIMM8B CCDC6 CYB5R4 MCMBP OVCA2 EDAR MT2A ADPRS MZF1 NME5 TTI1 BIRC6 EARS2 PPIL1 UCHL5 RYR1 PPP1R11 APC GPR137C UQCRC1 NUP153 UQCRFS1 IARS2 TUSC2 CCT8
CCNK PSTK FLII PPP1R7 COMMD8 MAU2 KRTDAP FNTB KRT10 VPS33A AGO1 C2orf68 TM7SF2 CNOT1 OIP5 VMA12 DERL2 MAG SEPHS2 ATRIP MRPL15 PRPF18 GNG3 H2AC8 POLG2
ZNF407 MAX ZBTB17 POLR1E DPM2 MRPS10 APOE SEC62 AFG2A PPM1E MRPL14 TBC1D3B RIF1 SMG7 SPTSSA POLRMT MRPS28 YJU2B BAP1 TIMCC PABPC1 MRPL54 MRPL2 MRPL1 LRRC10B
HEXIM1 MRPS27 XRCC5 CRKL NDUFAB1 PSMC4 ANKRD11 ATP23 PFN1 IFITM2 PPP4R2 EXOC3 MKRN1 DDX20 ATP6V1D EMC2 METTL14 YEATS2 ISOC1 MRPL13 SPATA31A6 WDR83OS FAM86C1P RNF20 PRODH2
H2AC13 PHF12
